Set: BRD-K05562558_-666_MCF7_6.0_h_10.0_um
Species: Homo sapiens
Database: Harmonizome dataset LINCS L1000 CMAP Signatures of Differentially Expressed Genes for Small Molecules
Set type: small molecule perturbation
Association: gene-small molecule associations by differential expression of gene following small molecule perturbation
Measurement: gene expression by L1000 assay

Increased expression (38):
HMOX1, LY86, ME1, NQO1, QPCT, TXNRD1, ITFG1, FTH1, NAMPT, SERPINA1, 1060P11.3, UCHL1, COTL1, MLLT11, CHI3L2, SAT1, IGF2BP3, SLC7A11, GLIPR1, ABCC3, IER5, MS4A1, PRKCB, HSPB8, SLC16A4,
PTN, PLPP3, PLIN2, PCP4, P3H2, BEX1, DLK1, SEL1L3, RNF128, GLRX, TNFAIP8, PEG3, PDE4D

Decreased expression (17):
- ANO1 (anoctamin 1)
- BAMBI (BMP and activin membrane bound inhibitor)
- CD59 (CD59 molecule (CD59 blood group))
- CDC20 (cell division cycle 20)
- DEPTOR (DEP domain containing MTOR interacting protein)
- IFI27 (interferon alpha inducible protein 27)
- LAPTM4B (lysosomal protein transmembrane 4 beta)
- LRIG1 (leucine rich repeats and immunoglobulin like domains 1)
- MAGEA3 (MAGE family member A3)
- MAGEA6 (MAGE family member A6)
- NFIB (nuclear factor I B)
- PHKA1 (phosphorylase kinase regulatory subunit alpha 1)
- PODXL (podocalyxin like)
- PSPH (phosphoserine phosphatase)
- SPINK1 (serine peptidase inhibitor Kazal type 1)
- THBS1 (thrombospondin 1)
- ZFP36L2 (ZFP36 like 2 zinc finger CCCH-type)
